Gene set: CPC017 MCF7 24H-er 27319 maleate-10.0
Species: Homo sapiens
Database: Enrichr library LINCS L1000 Chem Pert
Set type: genes differentially expressed after treatment with a drug or compound
Resource: https://clue.io/

Up-regulated or higher (115):
AAGAB, ABCC6, ACAA2, ACSBG1, ADAM17, ADCY9, ADCYAP1, AFF1, AGRN, ALOX5AP, APOA1, APOBEC3A, APOBEC3B, ARID4B, ARIH1, ASAP2, ASMTL, ATOSB, ATP6V0A1, ATP6V0A2, BBIP1, CAPN10, CAPN11, CCL17, CD55,
CEP76, CHD8, CLOCK, COCH, COPZ1, COX7C, CPD, CUL4B, CYP1A2, CYP51A1, DDX28, DICER1, DMWD, DPT, EID1, ERG, FAM234B, FOXM1, GPRASP3, HAX1, HBB, HSPG2, HUNK, HUS1, ID3,
ID4, IDUA, IFT122, IGF1R, IGF2R, IGFALS, IL16, IL22RA1, INF2, INO80B, ITGA2B, KCNQ2, KIF22, KIRREL1, KLHL27, KNL1, KRT5, LAMA1, LDLRAP1, LIG3, LOX, LRP3, MAPRE3, MIS18A, MPP3,
MRPL24, MVB12B, NEU2, NOS2, NOX4, NPAS1, NPAS2, NPHS1, NR2F6, OGT, OSBPL7, PATJ, PDE4DIP, PDGFRA, PHC1, PKP3, PLEKHH3, PPP2R5D, PRDM5, PRDM9, PRPF18, PTBP2, PTMA, PTN, RADX,
RBM42, SEC63, SHTN1, SIGLEC8, SPICE1, SPIDR, SYNRG, TAF1D, TBC1D1, TCP10L, TM4SF1, TMEM62, ULK2, WFDC8, ZBTB24

Down-regulated or lower (155):
C6orf62, GNAS, CD59, HROB, ICAM3, ECH1, DNAJC2, GPR37L1, BSPRY, CARMIL1, HLTF, NOSIP, ARRB2, TMEM97, ICAM1, NPEPL1, GTF3C2, ZNF586, DHRS2, C2CD2, CSH1, TASOR2, CHD9, ARIH2, ASB1,
HTR3B, CCNT2, SMNDC1, DEGS1, NNT, GPATCH2, JADE2, ZNHIT2, LSR, NUSAP1, COL6A1, CEP83, HIKESHI, ZYX, HOXD10, IGHM, ERAP1, USP14, CD3G, ATPAF2, LAGE3, COL9A2, IPO13, DSP, ATP2A3,
FBXO11, HADHB, CCDC33, CNOT4, ZSCAN12, KLHL21, ANPEP, CLCN7, STAT5B, HCG4, DNAJC4, APBB2, MNAT1, CAPRIN1, CADM4, FOXA2, ANXA5, CENPM, TRAPPC6A, CHD3, CALU, SORBS3, ELF5, AKAP13, LIPA,
BTG3, ELK4, ASMT, CACNB3, CAMKK2, DDX19A, ZSCAN16, DNAH17, CALM1, SLC25A14, ZNF862, ESS2, CCND3, FAM13A, EGFR, SYPL1, GFER, GPD2, DIAPH1, ALDOC, HEBP1, COPB2, FBRS, ATP2C1, KAT6A,
ARG2, FKBP4, HLA-DPA1, CREBBP, ZZEF1, SKIC2, BASP1, ATP6V1D, B4GALT1, AURKB, CALCA, AJAP1, MYL9, ARHGAP25, ARAP2, NOP16, FBXO9, ZNF783, EED, CASP3, RAB3GAP1, AGK, CCHCR1, ADH7, EDNRB,
CD6, CEP112, FBXO38, CAMK1G, GGTLC2, HLF, BMS1, PUM2, FBXW12, CASP10, CLDN5, CAPNS1, EID1, DNAJA3, PPAT, AGRP, RHOV, EML3, GPR161, TMCO1, CD84, FFAR3, ADH5, ARID5B, COPS7A,
HAND2, COQ8B, MAP2K5, CENPN, CD4
